# Strategies Nfkb Transactivation Logics GSE132540 1

Organism: Mus musculus
Source: Enrichr library RNAseq Automatic GEO Signatures Mouse
Set type: genes differentially expressed between conditions of a GEO RNA-seq study

Up-regulated or higher (250):
2810025M15Rik, Abtb3, AC244694.1, Ackr3, Actg2, Adamts17, Adamts19, Adamts3, Adamtsl3, Adgrl1, Aff2, Ahcy, Aldoa, Angpt1, Ankrd44, Anxa8, Apln, Aqp1, Aqp5, Arrdc3, Atp1a1, Atp1b1, B3galt1, Bambi, Bcl11a,
Bdh2, Bmper, Bmpr1b, Bnc2, Cacna2d1, Cbfb, Ccdc107, Ccdc8, Ccser1, Cd24a, Cdc50b, Cdh6, Chrd, Chrm3, Chsy1, Ckb, Clec11a, Cntnap3, Coro1c, Cpne8, Crabp2, Csrp2, Cthrc1, Ctnnal1, Ctnnd2,
Cyth3, Ddx3y, Ddx54, Des, Dlx5, Dock5, Dusp10, Dysf, Efna5, Eif2s3y, Elavl2, Elovl5, Emb, Eno1, Enpp1, Enpp3, Epha7, Ephb2, Esrrg, Etv5, Eva1a, Evx2, Ezr, F11r, F3,
Fads1, Fads2, Fam162a, Fasn, Fgfr2, Fmnl3, Foxc1, Foxp1, Foxp2, Fras1, Fzd1, Fzd4, Fzd5, Gabre, Gale, Galnt2, Galnt3, Gdf10, Gdf6, Gm10182, Gm13285, Gm20696, Gm9531, Gpat3, Gpc1,
Gpc3, Gpi1, Grin2b, H4c9, Hdac1-ps, Hmcn1, Hmga2, Hoxd10, Hoxd11, Hoxd12, Hoxd13, Hs2st1, Hs3st1, Ica1l, Id1, Igfbp4, Jund, Kank4, Kcnc3, Kctd12, Kdm5d, Ldha, Limk2, Lrp1b, Lsp1,
Ltbp3, Magi1, Ebf3, Marcksl1, Mcf2l, Mecom, Mfap5, Mfsd2a, Mgp, Mical3, Mid1-ps1, Midn, Mrpl54, Msi2, Msln, Msx1, Mtcl1, Mxra8, Myh10, Myh11, Nacad, Naf1, Ndufa11, Nectin1, Nectin3,
Negr1, Nell2, Nes, Net1, Nkx3-2, Nos1ap, Nr2f2, Ntng1, Osbpl3, P4ha1, Palmd, Pappa, Pcdh19, Pcdhac2, Pde5a, Pdgfc, Penk, Pgk1, Phc2, Phlpp1, Pitpna, Pitx1, Plcb1, Plce1, Plekha6,
Plod2, Plxdc2, Ppm1l, Ppp2r2b, Prdm16, Prkg2, Psat1, Ptprk, Rasal2, Rbp1, Rdh10, Rimklb, Rin2, Robo1, Rpl30-ps8, Rpl7l1, Rps15a, Scarb2, Scd1, Scd2, Sema3e, Shisa2, Six1, Slc16a1, Slc16a3,
Slc25a15, Slc25a24, Slc2a3, Slc35e1, Slc38a1, Slc38a4, Slc4a4, Slc8a1, Smarcd1, Snta1, Sox6, Spon2, Srgap3, Stc2, Sulf1, Syde2, Syne2, Sytl1, Tacc1, Tbx2, Tbx4, Tek, Tenm3, Tes, Tgfb2,
Tgfb3, Tgfbi, Thsd7a, Tiam1, Timeless, Tle1, Tnk2, Trib1, Trib2, Tro, Trp53bp2, Uchl1, Ugdh, Unc5c, Uty, Vasn, Vwc2, Whrn, Wwp2, Xylt1, Zc3hc1, Zfhx3, Zfp423, Zic2, Zmiz1

Down-regulated or lower (250):
A930009A15Rik, Aass, Abcc3, Adam33, Adam8, Adap2, Adgre1, Adh7, Adrb2, Agrn, AI607873, AI661453, Akap6, Alx3, Ampd3, Aoah, Apba1, Apobec1, Apod, Arap3, Arhgap19, Arhgap25, Arhgap30, Arhgap42, Arhgap45,
Arhgap6, Arrb2, Aspn, Atp8a1, Atp8b4, AW011738, B2m, Bcl11b, Bst2, C1qa, C1qb, C1qc, C1qtnf3, C3ar1, C5ar1, Cadm2, Ccdc88b, Ccn5, Cd14, Cd180, Cd33, Cd93, Cdh26, Cemip, Clec12a,
Cnr1, Col18a1, Col4a5, Col5a3, Col6a2, Col7a1, Coro1a, Cped1, Csf1r, Csf2rb, Csgalnact1, Ctsc, Ctss, Cxcr4, Cyth4, Ddx60, Dennd1c, Dock2, Dock8, Dpt, Dtx3l, En1, Epb41, Epb41l3, Eps8l1,
Etl4, Fat3, Fcrl2, Fermt3, Fgd2, Fmnl1, Frem1, Fyb1, Galnt13, Galnt17, Gas7, Gbp3, Gbp7, Gbp9, Ghr, Gm10600, Gm26992, Gpm6b, Gpnmb, Gpr149, Grem2, Grid2, Gsdmd, H2-D1, H2-K1,
Hck, Hcls1, Heca, Hk3, Hoxb8, Hoxb9, Hoxc4, Hoxc5, Hoxc6, Hoxd3, Hoxd4, Hs3st5, Ifi204, Ifi205, Ifi44, Ifih1, Iigp1c, Ikzf1, Il10ra, Il1rn, Il2rg, Inpp4b, Inpp5d, Insyn2b, Irf8,
Irgm2, Irx2, Isg15, Itga11, Itgal, Itgam, Itgb2, Jag1, Kif26b, Klhl29, Laptm5, Lcp2, Ldb2, Lgals3bp, Lgals9, Lgalsl, Lgr5, Lilrb4a, Lilrb4b, Lingo2, Lonrf3, Lpxn, Lyn, Lyz2, Madd,
Man1a, Map2, Mfsd12, Mpeg1, Mrc1, Ms4a14, Ms4a7, Msr1, Mtss2, Mx2, Myo1f, Myo1g, Ncf1, Ncf4, Nckap1l, Nhsl2, Nlrc5, Nlrp1b, Nlrp1c-ps, Nlrp3, Nrg1, Nrros, Oas1a, Oas1g, Oas2,
Oasl2, Parp10, Parp12, Parp14, Parp9, Pcdh15, Pde1b, Pik3ap1, Pik3cg, Pirb, Pla2r1, Plagl1, Pld4, Plek, Plgrkt, Postn, Ppp1r14a, Prex1, Psd4, Ptpn6, Ptprc, Ptprz1, Ptx3, Rapgef5, Reps1,
Rigi, Rassf4, Rnf150, Rnf213, Rtp4, Ryr3, Samd9l, Cd36, Sema5a, Sla, Sirpa, Slc24a2, Slc37a2, Slc43a2, Slc6a17, Slfn10, Slit3, Sp100, Sp140, Spi1, Sptbn4, Stab1, Stat1, Stat2, Sycp2,
Syk, Syt13, Tank, Tent5b, Tgfbr1, Themis2, Tlr13, Tlr7, Tmed8, Tnip3, Lcp1, Trem2, Trim12a, Trim25, Trim30a, Trim30d, Trim66, Trpc6, Vav1, Wdfy4, Xaf1, Zbp1, Zc3hav1, Zeb2, Zmynd15

Study: GSE132540
